Set: ESRRG DEFICIENCY MOUSE GSE8199 CREEDSID GENE 665
Species: Mus musculus
Database: Enrichr library TF Perturbations Followed by Expression
Study: GSE8199
Set type: genes differentially expressed after knockdown, knockout, mutation or overexpression of the named gene
Resource: http://www.ncbi.nlm.nih.gov/geo/

Up-regulated or higher (297):
Abracl Acat1 Acta1 Acta2 Actb Actr3 Akap12 Akr1a1 Ankrd1 Antxr2 Anxa5 Atp5f1b Atp5if1 Atp5mc3 Atp5mk Atp5pb Atp5pf Atp5po Bex1 Brk1 Btg1 Calm1 Calr Calu Canx
Casq1 Cbx3 Ccng1 Ccni Cct7 Cd164 Cdc123 Cdh11 Cdh2 Cdk2ap1 Cetn3 Cfl2 Chsy1 Ciao2a Cisd1 Ckb Clic4 Cmpk1 Cnn1 Cnn3 Col3a1 Col5a2 Col6a2 Copb2 Corin
Cox20 Cox5a Cox6c Cox7a1 Coxfa4 Cpe Crip1 Csrp2 Cst3 Cstf2t Ctnna1 Ctps1 Ctsl Cyb5a Dbi Dek Dennd5a Dhrs7c Dlat Dnajc15 Dpt Dstn Dync1i2 Dynlrb1 Eef1a1
Eef1b2 Ehd4 Eid1 Eif1 Eif4a2 Eif4g2 Eif5a Emcn Emp1 Ero1a F2r Fabp5 Fam120a Fam81a Fermt2 Fgl2 Fhl1 Fhl2 Fhod3 Fkbp9 Fstl1 Fth1 Fundc2 Gask1b Gdi2
Gja1 Cycs Gng10 Got1 Grsf1 Gsn Gyg1 H1f0 H2az1 H3f3b Hacd1 Hadhb Hars1 Hey2 Hif1a Hmgb1 Hmgcs1 Hmgn1 Hnrnpab Hnrnph1 Hnrnph2 Hnrnpk Hsp90b1 Hspa8 Hspa9
Hspb6 Ifitm2 Igfbp5 Itm2a Bri3 Ivns1abp Klhl13 Klhl41 Klhl9 Kpna2 Lamp2 Lamtor1 Lbr Lgals1 Limd1 Lsm4 Lum Marcks Matr3 Mdh1 Mdh2 Mdk Mest Mff Mlf1
Morf4l2 Mpc1 Mpc2 Msrb3 MT2A Myadm Myh6 Myl1 Myl12a Myl7 Mylk3 Myoz2 Naa20 Naca Ndrg4 Ndufa1 Ndufa12 Ndufa13 Ndufa5 Ndufb10 Ndufb5 Ndufb6 Nme2 Nmrk2 Npm1
Nppa Ntan1 Nutf2 Oat Oxct1 Pam16 Pcbp1 Pdlim3 Pdlim5 Perp Pfdn1 Pgk1 Phldb2 Pkig Plagl1 Postn Ppa2 Ppia Ppp1ca Ppp1cb Ppp1r14c Ppp1r3c Ppp2ca Ppp2r1a Prkaca
Psmb4 Psmd6 Ptgfrn Qdpr Qrich1 Rab1a Rab5a Ran Rbbp4 Rbbp7 Rbm7 Rheb Rhoa Rhoq Rpl10 Rpl13a Rpl14 Rpl15 Rpl22 Rpl22l1 Rpl32 Rpl34 Rpl35 Rpl36a Rpl38
Rpl39 Rpl7 Rpl8 Rpl9 Rps11 Rps12 Rps13 Rps15a Rps19 Rps2 Rps20 Rps24 Rps27a Rps28 Rps4x S100a1 Sarnp Sec23a Sem1 Septin7 Serbp1 Serinc1 Serinc3 Serpinh1 Sfr1
Sh3bgr Skp1 Slain2 Smpx Snrnp27 Snrpe Snx17 Sorbs2 Sox4 Sptssa Srl Srsf5 Ssr3 Sumo1 Swi5 Tbx20 Tceal8 Tgm2 Thbs4 Timm44 Tmem176b Tmem70 Tmsb10 Tmsb4x Tnnt2
Tomm20 Tpi1 Tpt1 Trim47 Trim63 Tsc22d3 Tuba1a Tuba1b Tubb2b Ube2d3 Uqcrb Uqcrh Vapa Vbp1 Vcl Vdac3 Vim Vps35 Ybx3 Ywhae Ywhaq Zfp36l1

Down-regulated or lower (226):
Hsp90ab1 Gpx4 Etfb Hadha Rps17 Nedd8 Fxyd1 Suclg1 Ntn1 Myl2 Ndufs3 Psmd8 Mrps21 Lmod2 Slc25a3 Aifm1 Fabp3 Pln Rplp0 Eef1a2 Sap30 Ndufb7 Ranbp1 Pdha1 Eci1
Banf1 Manf Mif Ndufv2 Mrpl23 H19 Sub1 Rpl36al Ptgds Uba52 Sf3b5 Rps26 Ccnb2 Serf2 Ybx1 Bsg Mpi Drap1 Pam Psma4 Rpl23 Ap2s1 Ldhb Pebp1 Ndufs2
Rabggtb Uqcrc2 Tmod1 Cox6b1 Etfa Dctpp1 Rack1 Reep5 Ndufs7 Gapdh Psmb6 Hadh Aurkaip1 Mrpl40 Dmac1 Pygm Sdhb Tnnt1 Timm8b Chchd2 Acaa2 Prc1 Slc25a5 Cdc37 Phb1
Grpel1 Tcp1 Olfml2b Idh2 Eln Stub1 Naxe Apoo Pkm Mcrip2 Actc1 Fitm1 Vps28 Sumo2 Adprhl1 Ldha Eif3c Rps23 Ech1 Timm13 Sumo3 Ufc1 C1qbp Mrpl43 Klhdc3
Mrps16 Sec61b Actr3b Acadl Myh7 Cox6a2 Vegfb Phpt1 Anapc5 Atp5f1e Tnfrsf12a Tmem71 Tomm7 Acadm Rps14 Tnni1 Timm23 Pgam2 Mki67 Hopx Ubxn1 Tnni3 Higd2a Glrx5 Casq2
Hint2 Idh3g Cyc1 Rpl41 Ube2s Ap2m1 Nup62 Aco2 Cox5b Ndufb3 Rpl19 Rpl35a Clic1 Snrpd2 Mrps28 Mrps35 Bcam Prdx3 Mb Chchd4 Psmb5 Gsta4 Rpl11 Bex3 Nono Rpl37a
Ppib Eef2 Ndufb8 Rpsa Alad Gpx3 Atp5mc1 Rpl4 Fdx1 Ndufa3 Smyd2 Pdhb Ndufb9 Kcne1 Rplp1 Rps3 Grhpr Mybpc3 Cd81 Cpt1b Oaz1 Psmc3 Ube2c Sox18 Hspb1
Tbcb Efnb3 Myl4 Crip2 Hspb2 Ndufv3 Cox8a Vdac1 Saraf Rpl27a Pigq Kdr Hspd1 Atp5f1a Timm17a Galt Tmem41a Psme1 Anp32a Ckmt2 Rasl11b Eno3 Aprt Rplp2 Rpl26
Acadvl Phf5a Polr2l Rps5 Rpl28 Hcfc1r1 Rps15 Fam162a Cdc34 Tma7 Lclat1 Ctsd Ndufs1 Pcna Cited1 Rpl18a Stmn1 Mcee Popdc2 Pomp Elp5 Smdt1 Nt5dc2 Timm10 Psmb3
